STYK1
Homo sapiens, Harmonizome dataset LINCS L1000 CMAP CRISPR Knockout Consensus Signatures

serine/threonine/tyrosine kinase 1. Receptor protein tyrosine kinases, like STYK1, play important roles in diverse cellular and developmental processes, such as cell proliferation, differentiation, and survival (Liu et al., 2004 [PubMed 15150103]).[supplied by OMIM, Mar 2008] (NCBI Entrez Gene Database, 55359)

Link: https://ncbi.nlm.nih.gov/gene/55359
Set type: gene perturbation
Association: gene-gene associations by differential expression of gene A following perturbation of gene B
Measurement: gene expression by L1000 assay

Increased expression (250):
HSPA1A, GOLGA8A, HOXC6, NBPF10, DEGS1, COL15A1, TBC1D9, NOTCH2NLA, DYNLL1, SLC38A1, APOD, NEAT1, OSR2, ISG15, PMP22, TENT5A, GNA11, TOX3, GAPDH, CUX1, SEMA3C, MCOLN1, TIMP3, BASP1, COL4A2,
PLXNB2, NXN, MTUS1, DOCK9, NVL, REV3L, WSB1, SYNGR3, ADCY9, MGLL, SLIT2, RAMP1, AKAP12, SETD5, KMT5B, ALDH1A3, MTCL1, CCNG2, PERP, STK39, AMDHD2, SLC16A6, PIEZO1, ACSL1, COL16A1,
LAMB1, AGR2, SERPINF1, MYO5C, ARHGAP29, GPNMB, DMXL2, IGF2BP3, AKR1C1, IGF2R, YBX3, AKR1C2, COL6A2, AFF1, MLXIP, TBC1D8, DAPK1, PHACTR2, ADRB2, CD55, COL1A1, DCLK1, ITPR3, LIMCH1, INSR,
CEL, EEF1A2, SPOCK1, FBLN1, NBEA, JMJD1C, IRS2, BAZ2B, MYO1B, INPP4B, AKAP8L, TWIST1, SIDT2, DDX3X, TGFBI, SOX4, EIF3B, ADGRF5, RBM26, DCN, GSE1, LPCAT1, UCP2, BRD2, SAMD4A,
SEPTIN10, RABEP2, COL4A1, TSPAN13, PNN, CTSL, GULP1, ACADVL, CPT1A, CLGN, SNRNP70, TRIO, ADAMTS1, BRD4, BTBD3, MAP7, NAXD, NCOA3, ANKRD11, TSC22D2, PPP3CA, TIMP1, NAA15, AMIGO2, PTPN13,
ENPP2, CRISPLD2, FBN1, MFAP5, SFTPB, MYC, CD99, GSN, MXD4, DYNC1H1, ATP2B1, PLXNA1, DPT, CCNA2, STC1, FBXW12, SLC20A1, PRKCZ, IL6, EFNA1, LUM, IRS1, DNMT1, PDE10A, RNF6,
CHKA, ABHD3, MPDZ, RBPMS, MX1, MAEA, INPP5A, PILRB, CCND1, VPS13C, ZNF12, TXNRD1, PLK2, IGHMBP2, ELK3, GREM1, DUSP5, CCNL2, BIK, DKFZP586I1420, MX2, CASP10, PDGFRL, COLEC12, PSD3,
PCGF3, FAM50A, SCUBE2, SH3BP4, SLC2A6, LRPAP1, CCN2, AMOTL2, TGFA, CTSK, KIF5B, ZDHHC11, SLC75A1, ZBED1, SASH1, NID2, DHRS2, TFAP2C, MAPK8IP3, FN1, TFPI2, LAMA5, TBX3, RTN2, SLC25A6,
TSPAN9, TARS1, SPON2, ZBTB35, ZCCHC14, FBLN2, MLPH, MLLT11, PI4KA, HIP1R, HK1, STK25, HIC2, ARGLU1, ZNF638, NR4A2, DUSP4, CDC34, FRY, TGFBR3, RPS4Y1, PKD1P1, ENTPD4, MID1, REV1,
CEP350, ZNF586, ETS2, PDPK1, ABCC5, SKIC2, ABL1, OSBPL10, ANKRD17, FGFR1, ARID4B, GUSBP3, OAS3, HSPA4L, ZNF217, SLC7A11, L1CAM, PPL, GALNT7, MIR22HG, NUP210, SYT1, PKD2, FAM13A, TXLNA

Decreased expression (250):
LTF, RBM34, BBOX1, CHI3L1, FABP7, ID4, GATM, PADI2, ZDHHC6, SLPI, PITX3, ALOX5AP, CD69, CA2, SAMSN1, NEBL, CHI3L2, IKBKE, AK4, SLC2A5, SIRT3, NTRK2, KRT5, FCGBP, CXCL14,
SERPINA1, ADD3, DOK5, CRABP1, GGH, BAMBI, GABRP, GPM6B, PMP2, CST7, TOX, OLFM4, CEACAM1, AGT, DIRAS3, MT1X, RGS4, SOX9, RNF167, PRKCQ, CXCL12, PPBP, MT1F, IL2RG, HOPX,
RPA3, MS4A3, SRGN, MMP7, SERPINB1, MAL, GAP43, PI3, LAPTM5, LTA4H, SKP1, PECR, ID1, CFI, GJA1, CD59, CSRP1, MAP2K6, HTRA1, RGS1, BEX1, IFITM1, CLIC4, GCA, AREG,
CEACAM8, KRT15, CNN3, JCHAIN, CX3CL1, GFAP, TAL1, H2AC6, CD52, CETN2, ARHGDIB, LCN2, ID3, SLC47A1, EREG, PTHLH, PLP1, PUF60, MT3, HBD, DCXR, ORM1, HAUS4, GMFG, GSTO1,
TCEA1, SELL, BCL11A, CD48, NDRG2, GPR65, MT1E, PLSCR1, FAM107A, FABP1, APOBEC3G, LRRC17, C1orf54, SLC5A6, ANXA1, TP53I3, FOLR1, CDK14, ENPP4, VWA5A, LY6H, AQP4, PTPRZ1, SLC4A1, TOMM20,
FOXG1, NUDT21, CRELD2, ACP6, FERMT1, ELANE, PNMA2, PDE4B, MT1HL1, THYN1, NOX1, MT1H, GLIPR1, ARG1, PRKCA, KIFAP3, NXT1, BPI, SCGB2A1, SERPINE2, DYRK4, DUOX2, PAH, DEFA4, SLC15A2,
PLAUR, ERAP2, EAPP, PODXL, NXT2, ARID4A, TRMT2B, DDX11, RNASE6, RPL36, PLGRKT, TMEM176A, TARBP1, CHEK1, RPA2, ZDHHC4, CCK, CORO1A, SLC2A3, CDH3, NPR3, TBXA2R, PLPBP, SV2A, MRPL19,
CTSS, ATRAID, IFITM2, F3, EAF2, PRKD3, BDH2, KRT23, ZFP36L2, TRIM21, MAGT1, SERPINB5, POLB, STX8, PGAP2, TLR4, ABLIM1, SMAGP, SALL1, DPYD, PSTPIP2, PEX2, LCP1, CD200, BIN2,
CEACAM7, SYT11, PHLDA1, RPRD1A, IFI16, NES, CLEC5A, CLNS1A, SLC4A4, MXI1, KRT13, PTPN7, CLC, SOX10, IMPDH2, SUPV3L1, CLIC3, FZD1, CPA3, TREM1, TMEM38B, POLE2, TCEAL2, SCRG1, TMEM14A,
ASH2L, CD3D, GPX1, DUSP22, LINC00623, KRT6A, ADAT1, PSMB3, PRTN3, BHLHE41, EPB42, CAPG, DEPP1, CDH1, SASH3, ARHGAP15, GDF3, DDX50, CHIT1, SULT1B1, GEMIN2, KLRB1, RGCC, MAT2B, PPP1R16B
